LJP006 A375 24H-AS-605240-0.12
Homo sapiens, Enrichr library LINCS L1000 Chem Pert

Set type: genes differentially expressed after treatment with a drug or compound
Resource: https://clue.io/

Up-regulated or higher (170):
GPRC5B, STON1, SULF1, CCN3, HLA-DPA1, SLC2A10, AGT, COL21A1, SOX2, FHL1, GPM6A, TPPP3, PIK3IP1, CDKN1A, METRN, PIK3R1, RETREG1, PRUNE2, TMT1A, ZIC1, TSC22D3, PYCARD, JUN, IFI6, TPD52L1,
SNN, NOL3, HLA-DRA, MEF2C, C14orf132, YPEL5, MTMR11, ITM2C, NDRG1, CYFIP2, OPN3, MVP, SPATA20, PBXIP1, GRB14, VAT1, MATN2, HLA-DRB1, PYGL, GJA1, ENPP4, GLUL, SERPINA3, PNRC1, SEMA5A,
ATF3, NMRK1, CFD, GSTA1, DCN, ANXA4, IRF9, PCP4, P4HTM, FAXDC2, TPM2, RBP1, SLC6A8, MAGI2, ATP1A2, VAV3, PROM1, ABAT, TPP1, ATP2B4, CRYAB, SH3BGRL, NUPR1, ASPN, NME5,
PBX1, HCFC1R1, NRCAM, FDXR, TRIM22, REEP1, HLA-F, RGCC, TSPYL4, FILIP1L, GOLGA8H, HECA, PTGIS, DENND2D, CD74, MGP, SERINC5, MTSS1, ACKR3, MAGED2, TSPAN31, MINDY1, PDGFD, HLA-E, SCRG1,
CLU, NHERF1, BEX1, EFHC1, APOD, SATB1, TM7SF2, IDUA, ALOX5, MAF, RARRES2, GOLPH3L, H2BC5, NCAM1, C1RL, EGFL6, CRABP2, GSTK1, HLA-G, ABCA8, MARCHF3, ALDH3A2, PDCD4, COX7A1, GPC4,
MPPED2, ABLIM1, ORAI3, ALDH1A1, TXNIP, OBSL1, HLA-B, CELF2, NR4A2, PTN, ST6GALNAC2, UCP2, BTG2, BEX4, POLD4, RARRES1, LTBP3, SESN1, SERPINF1, BST2, TTC39A, NME3, CBLB, CFB, PHYH,
FOSB, BTG1, SCNN1A, TNNC1, BBS1, SULT1A1, GPM6B, SAT1, HLA-C, ROGDI, COLEC12, EFEMP2, DGLUCY, RHOB, SYNPO, SPON2, DES, SLC35E3, GSN, PTPRD

Down-regulated or lower (107):
PMAIP1, MMP1, INA, PPA1, YRDC, SEH1L, CDC6, INHBA, RIPK4, TFRC, AREG, ENPP2, IER3, MCM3, PLAUR, TOP1, SLC20A1, POLR1G, DUSP6, CXCL1, NETO2, CENPU, EIF1AX, SLC35F2, CDC45,
FABP5, PLAU, LIF, TM4SF1, DTL, MAD2L1, DUSP5, DUSP4, DKK1, SUV39H1, SLCO4A1, MCM10, NT5E, NRGN, KCNN4, EREG, DSP, PPAT, SLC16A3, FN1, FOSL1, KRT18, CD24, POLE2, LAPTM4B,
RFC2, PLAT, SRM, TEX30, GLS, TSPAN4, MGLL, TRIP13, HES1, PAICS, ELK3, HMGA2, CCND1, ADORA2B, MUC5B, ODC1, PNP, HPCAL1, ECT2, RANBP1, SFN, F2RL1, PHLDA1, GINS2, GPRC5A,
CDCA4, PLXNA1, GTSE1, S100A9, DDX21, MYO1B, PHLDA2, SPRY2, HSPH1, COL4A2, SLC25A15, RRS1, CEMIP2, CDC25A, EPHA2, SPRY4, RFC3, EIF4EBP1, ITGB5, NFE2L3, ENC1, CXCL9, UPP1, ETV1, STX1A,
RRM2, TLR4, KRT7, IGFBP3, SCML1, MICAL2, DKC1
